ALPK3
Homo sapiens, CM4AI KOLF21J CRISPRi Gene Perturbation Atlas, Harmonizome

Up-regulated genes (275):
LSR, SEC24C, HEPHL1, TRPC3, HMGCLL1, C7, SERF1A, ITIH2, UBXN8, NXPE3, USP1, RNF183, RASGRP3, HAPSTR2, LECT2, GHDC, FAM151A, PDE7B, ZNF548, ALDOB, PPP1R14C, XKR9, LOC124906010, WFDC6, NDUFB8,
ACSM5, SDR16C5, CCDC158, KCNJ16, TNXB, BICD2, RAMP2, H4C1, NRROS, RERGL, PDC, RABGAP1L, PAOX, TAL1, SLC45A2, SMTNL1, CRB1, SECISBP2L, GLI3, COX15, GPRASP3, FRMPD1, SF3A1, GNGT2, HLA-G,
TNFRSF25, IDH3A, GNRHR, LIPG, HTRA3, ZNF705D, OR2T8, TGM3, PNLIPRP2, IRX5, GNAT2, DUSP2, CXCL1, SOX18, ZIC3, KCNJ9, OR5A1, SOX30, ARHGAP6, MGAM, KIF24, SLCO1C1, H4C12, SLC9A3, ZNF534,
CFAP299, TMIE, FBXO6, NALCN, C22orf42, MRPS10, IL1RAPL2, NUP93, ZDHHC2, CCDC163, RSPO1, SPAM1, PRG4, ABCG8, TTC36, RPUSD2, GCOM1, EPS15, PPP2R3A, RELN, DLGAP4, SOHLH1, CCDC121, WDR93, PON1,
ACTL10, IL10RA, RBPMS, SUOX, NPAP1, SPRR1B, FOXP3, TBX18, TBC1D10C, HAPLN4, PNPLA2, OR13A1, FOCAD, C9orf57, EDN1, HBA2, DSC3, PTH, EPO, PSD2, MAGED2, TIA1, UCKL1, ATOH8, GOLGA8A,
EPGN, SAMD15, PTGER2, GPRC5A, LEKR1, ASB15, STOML3, SLC66A2, CLEC9A, EXOC3L4, FBXO39, S100B, ZNF184, RPL18A, CARD6, C2CD4B, NXPH1, SHISA8, SNX24, NOX1, ASB11, C16orf78, CD163, DDX4, LRAT,
ADCY10, PLGLB1, HKDC1, MED10, HORMAD1, SPMIP3, SLC22A13, ADGRA1, TBX10, RDH8, PROB1, OVCH2, ALG1L2, WNT1, TEX36, TMEM236, FFAR1, CHI3L2, ASB10, GREP1, NT5DC4, PHACTR2, RGPD5, OR52P1, GRAP,
RASSF6, MUC17, H4C14, SLC29A1, LGI3, DMRTB1, FOLR2, MYO1G, LRRIQ3, LTK, RBM46, NUDT8, PML, CACNG1, APELA, APOH, CLCNKB, PKP1, GRIK3, OTP, ASGR2, CYP19A1, WWC1, PECAM1, IL17D,
ITGB3, MAS1, IMMT, CNOT1, PPIE, MDFIC, TM4SF4, SPACA7, ADAMTSL2, VSX2, KIAA1755, MMP3, POU3F3, JAML, HGFAC, CKB, FAM131C, TMEM45B, LIPF, POLR2J2, PARP6, CELA2A, NIPAL4, SLC4A10, SERPINB6,
LRG1, EYA4, DNM1L, ABCA4, IRF5, CCNO, MOBP, FKBP1C, GAD2, TDRD1, C18orf63, BTK, MSI2, PHACTR1, KLRF1, GPR62, GJA3, NLRP14, TLE5, PSG8, DLX4, PRLR, SPINK14, PTCH2, RBM22,
OR2AT4, SPOCK2, ADRB2, CRH, ERVFRD-1, GAS7, GBP3, WFDC8, OR56B1, MINDY4B, SLC35G5, CXCR5, SLX4IP, SMYD1, ELFN2, SLCO6A1, MUC13, PRSS21, C6orf62, SYNGR1, PHOX2A, C1orf232, ADAMTS3, FYB2, GLRA3
